A549 EED226 10UM 24H
Homo sapiens, Enrichr library Sciplex Drug Perturbation Signatures 2025

Set type: genes differentially expressed after treatment with a drug or compound
Resource: https://jaspar.elixir.no/

Up-regulated or higher (499):
NR6A1, DPP9, KRT7, FBXO34, ATP2B1, SLC71A2, SOD1, RPLP1, TMEM184A, TRAP1, FTO, PTMS, VIM, BMP2K, NRCAM, TNFRSF1A, LPIN1, SLC25A16, VDAC2, B3GALNT2, ASPH, LRPAP1, ESYT1, FAT1, LRIG1,
LBR, OSMR, EPDR1, BRIP1, GYS1, CASK, RPL36, HNRNPU, CPEB2, LAMB1, IGF2BP2, NEB, ZFHX3, NOP56, CHD6, TBC1D5, MED27, SPPL2A, USP22, RNF4, TAC4, TUBB, SLC9A7, RPS2, MYO1E,
CANX, AKAP9, TTC1, SMYD3, PALS2, SMOC1, ELOVL2, RSRC1, GLIS3, PLA2G4A, PTBP1, GAPDH, GGPS1, GTF2IRD1, SSH2, PACS1, MYO1B, METTL2A, ESR2, DENND5B, ABLIM1, ECE1, POU2F1, ATAD2, ABCC5,
BICC1, ZHX2, MICU2, PLXNA2, PSMD1, SLC44A1, NSD1, UBE4B, PALLD, NTRK3, CYP20A1, RBM3, SNRPA, AOPEP, PARP16, PHF14, TCF7L2, FANCA, ZZEF1, PDIA4, ZC3H4, COL4A5, PHLPP1, ILF2, PPP1R7,
TCEA1, TMEM131, SEC13, TXNDC12, UBTF, SGMS1, KPNB1, WWOX, CST3, TPST1, H3-3B, RPS19, PLEKHA6, MLH1, LATS1, TOP1, PDE4B, VCAN, DOCK5, GTF2H3, FN1, LARS1, PPHLN1, PRR12, PDGFD,
SPTBN1, ATRX, ELF2, HP1BP3, BRCA1, TBCK, POLK, RPL5, INO80, SLF2, KCNK1, AUTS2, TAF15, UBXN7, ABCC2, LRP1B, MTX2, TAOK1, ULK2, CAV1, NFIB, COX8A, NIPBL, NT5C2, PPARG,
PCSK6, ATP6V0E1, PHACTR4, WDR62, XPO1, RERE, SRFBP1, CCDC138, DOCK1, RPS6KA3, ARPC2, FAF1, PLD5, ZFP36L1, PSD3, SLC41A2, TRAPPC9, RPL31, RBM15, ITGAV, RPS5, DDOST, IMMP1L, CLYBL, WNK1,
TRIM37, OST4, KIF18A, FTL, RACK1, MAP1B, GPSM2, TAF3, CBFB, TRIR, ARF1, KDM3B, GSK3B, HDAC9, CHD1, PTPN21, BMPR1A, PLEKHH2, TERF2, PLP2, DESI2, CBX5, ASAH1, HMOX1, TONSL,
YTHDC2, NARS2, G3BP2, AURKB, GOLGB1, CRIM1, NR5A2, PRKD1, DNPEP, PLEKHA7, IPO9, GATAD2B, PRIMPOL, PPM1G, FANCC, ELOF1, HJURP, TEAD1, PPP4R3B, APOO, VGLL4, THOC2, STOX2, NQO1, NUP93,
IMMP2L, FOXJ3, LIN54, EMP2, EP300, PPP1R10, RYBP, LRIF1, TMEM117, SYNE1, OTUD7B, MCM6, HIVEP1, POLR2L, SETD7, FMNL2, SEPTIN9, RHOC, ILF3, TLE3, NOP10, C5, SLA2, NETO2, TOP2A,
PRKCSH, CAVIN1, RAB3GAP2, ALDH3A1, ZRANB3, LRP11, AKR1B10, SLC7A11, NDFIP1, SLC6A6, ATIC, SYNJ2, DTNB, MVB12B, SLC45A4, EPB41L1, FAM168B, AGAP1, KMT2C, CLU, XRN2, XIAP, KTN1, TEC, POMT2,
S100A10, RBL1, IL13RA1, AKR1C3, AP2A1, GNAS, FBXO36, UBL4A, CANT1, CALR, CADM1, MYL6, CD81, TMCC1, SLC35F3, RALY, BZW2, ITGB1, BICD1, ELOVL6, RANBP17, CTNNB1, EXOC5, GCLM, FBXW4,
MTA3, MKI67, PRPSAP2, RORA, SMC4, LYPLA1, DDHD1, TLE1, ESCO1, TMEM223, ATP6V0A1, BAZ2A, KIF2A, ZCCHC8, ALDH7A1, UACA, NDUFB2, PKM, RAB35, IGF2R, KCMF1, TASP1, DIP2C, NEBL, BABAM2,
RBM20, RRP7A, PNN, DDX56, RPL18, MAP3K2, TMTC2, RPL7L1, KARS1, EML5, TPI1, DTL, TCERG1, NEDD4L, PDSS1, MLLT10, FARS2, EPS8, FMN1, ENTREP2, HSP90B1, ERGIC2, FRK, CRTAP, NHS,
AGR2, CHST15, PRPF8, ZCCHC24, RPS8, AKR1C2, DKK1, PER2, ZNF33B, DST, CCDC91, BLTP2, BSG, EZH2, CALU, RAD51C, NBEA, NEO1, OSBPL1A, PTGES2, EFNA5, UNK, KRT18, BRI3BP, UBE2G2,
EIF5AL1, DCAF1, NCOA3, AARS1, SARAF, GNAQ, SORCS1, ELOVL5, CCNJL, TRIP11, TSPAN3, ST3GAL1, NAMPT, ST6GAL2, VPS72, P3H4, FLNB, MNAT1, SAE1, PSMD2, OGA, GINS1, AMIGO2, TOB1, BICD2,
MUSK, ANXA4, FBXL20, NOLC1, ANO6, SCAPER, PUF60, PBX3, RGS3, SATB2, RPL38, DPY30, SLC7A5, LMAN1, FBXO11, COL18A1, SUPT5H, CD109, SSR2, SLC39A14, LRP8, SH3PXD2A, PHB2, SPTAN1, GNPDA1,
DCP2, CCT3, STIM1, HMGA1, PRR11, LMAN2, MAPRE2, SERBP1, KCTD3, LMNB2, APRT, CALM1, FOXP1, EXO1, KRT8, BLM, MAP2K4, NUCKS1, NUP88, FTH1, CARS1, UBR5, BCAP31, ZNF146, SDC1,
CNTLN, RNF24, ZNF618, MGST1, NDUFA12, LRRK1, KRT81, SNX6, IGFBP3, ALDH2, DUSP16, NCAPD2, LARGE1, PAWR, XRCC2, MCM3, POFUT3, STRN3, PAIP2, SERPINE1, PRRC2B, FBN2, TKT, SPNS1, GPX2,
PRG2, HSPA5, CFAP44, ADD2, NCAPG2, MAP2K1, PCNP, DENND4A, STAT1, OSBPL10, PTK2B, TMEM41B, LIN7A, CMIP, KPNA1, TPRA1, IMMT, NEDD8, RAD52, HUWE1, LCOR, ZNF518A, ENO1, TENM3

Down-regulated or lower (500):
ABCC1, ABCC3, ABCC4, ABL2, ACACA, ACTN4, ADAM10, AEBP2, AGFG1, AGO3, AHCYL2, AHI1, AKAP10, AKAP13, ALCAM, ALDH1A1, ANAPC7, ANKH, ANKMY1, ANKRD11, ANKRD17, ANKRD30A, ANKRD44, ANO5, ANTXR1,
ANXA11, ANXA7, AP2A2, APP, APTX, ARF4, ARFGEF1, ARHGAP12, ARHGAP5, ARHGEF28, ARL15, ASAP1, ASH1L, ATE1, ATL2, ATOSA, ATP1B1, ATP2A2, ATXN2, B4GALT1, B4GALT5, BAIAP2L1, BAX, BCAS3, BHLHE40,
BIRC6, BRAF, BRD4, CA12, CACNA1D, CACNA2D1, CADM2, CALM2, CCNYL1, CCT4, CDC25C, CDC50A, CDK12, CDK13, CELF1, CEMIP2, CEP85L, CHD4, CHD9, CHST11, CLASP2, CLIP2, CLMN, CLTC, CNKSR2,
CNNM1, CNTN1, CNTNAP3, CNTNAP3B, COG7, COMMD1, COX5A, CPT1A, CRK, CSDE1, CSGALNACT1, CSTF3, CTBP2, CUX1, CWC27, CYBA, CYRIB, CYTH2, DDX17, DDX46, DENND1B, DENND6A, DFFA, DGKH, DHRS3,
DHX57, DIAPH1, DICER1, DIDO1, DIP2B, DNAAF9, DNASE1, DOCK3, DPY19L1, DSCAM, DUSP4, DZIP1, E2F6, EFL1, EGLN1, EHBP1, EIF1, EIF2AK1, EIF3A, EIF4B, EIF4G3, ELL2, ELMO1, ELOC, ENAH,
ENOSF1, ERC2, ESYT2, ETF1, ETFA, ETV6, EXOC4, EXOC6, EXOC6B, FAM107B, FAM174B, FAM193A, FBXO17, FBXO28, FEZ2, FGA, FGB, FGD6, FGG, FILIP1, FIS1, FNDC3B, FSD1L, FUBP3, GATAD2A,
GCC2, GCNT2, GEN1, GFPT1, GLS2, GNA13, GOLGA2, GOLM1, GORASP2, GPATCH8, GPC6, GPCPD1, GPRC5A, GRAMD1A, HECTD4, HGSNAT, HIF1A, HIP1, HIPK3, HM13, HNRNPA2B1, HNRNPUL1, HOMER2, HOOK3, HSD17B14,
HSP90AA1, ICE2, IGF1R, IGF2BP1, IGFBP4, IGSF1, JARID2, JMJD1C, JUP, KANSL1, KANTR, KDELR1, KDM2A, KDM5B, KHDC4, KIAA1958, KIF11, KIF13A, KIF13B, KLF5, KLF7, KLHL18, KLHL5, KMT2A, KMT2E,
KMT5B, KNL1, KRT19, KYNU, LAMP2, LEO1, LIMD1, LITAF, LMNA, LONP2, LPGAT1, LPP, LRP10, LRP6, LRPPRC, LTBP1, LTBR, LY6E, MACROD2, MAD1L1, MAML3, MAP3K14, MAPK6, MBD4, MBNL1,
MED13L, MEF2A, METTL16, MFSD11, MGLL, MIS18BP1, MKLN1, MLLT3, MLPH, MPG, MRPS27, MSI2, MTUS1, MUC5B, MVP, MYADM, MYH9, MYO10, MYO5A, MZT2A, N4BP2L2, NAA25, NAA35, NBDY, NBEAL1,
NCOA1, NCOA7, NCOR1, NCOR2, NFAT5, NHERF1, NKIRAS2, NKTR, NLK, NR1D2, NRG1, NRP1, NSMCE2, NT5DC1, NUAK1, NUFIP2, NVL, OSGIN2, OSTM1, PABPC1, PAFAH1B1, PAN3, PAPPA, PATJ, PCCA,
PCDH9, PCDHB16, PDE4D, PDE7A, PDIA3, PDLIM5, PDSS2, PEAK1, PHC3, PHF21A, PHGDH, PHKB, PHLDA3, PHPT1, PILRB, PIR, PITPNC1, PLCB1, PLD3, PLEC, PM20D1, POM121C, PPP1CA, PPP6R3, PPRC1,
PRKAA1, PRPF40A, PRRC2C, PSMD11, PSME4, PTGES3, PTGR1, PTP4A1, PTP4A2, PTPN11, PTPN4, PTPRF, PTPRJ, PTPRK, PTPRM, PUM2, PXDN, RAB10, RAB1A, RAB5A, RAB7A, RABAC1, RALGAPA1, RALGPS2, RAP1B,
RAP1GDS1, RAPH1, RASAL2, RBFOX3, RBM25, RBM26, RBM6, RCC1L, RCOR1, REL, RHBDD2, RHPN2, RIN2, RIOK3, RNASE1, RNASE3, RNASEK, RNF10, RNF111, RNF145, RNF19A, ROBO1, RPL19, RPL8, RPLP2,
RPS11, RPS16, RPS24, RREB1, RSBN1L, RTN3, RTN4, S100A4, SAMD8, SAP130, SBF2, SCAMP2, SCMH1, SCYL2, SEMA3C, SEPTIN7, SET, SETD3, SFTPA2, SGPL1, SH3RF1, SHTN1, SIK3, SIL1, SIN3A,
SIPA1L3, SKP1, SLC12A2, SLC16A4, SLC1A5, SLC23A1, SLC25A13, SLC25A2, SLC25A21, SLC2A13, SLIT3, SLTM, SMAD3, SMC6, SMIM14, SMIM44, SNRNP40, SNX25, SOX4, SPAG1, SPG11, SPG7, SPTLC2, SQSTM1, SRSF10,
SSRP1, STARD7, STAT3, STAT5B, STAU1, STIP1, STT3B, STXBP5, STYXL1, SUSD6, SUZ12, SYAP1, SYT1, TACC1, TADA2A, TARBP1, TBC1D22A, TBCE, TBL1X, TCF12, TCF25, TENT2, TFPI, TGFBI, TGFBR2,
THRB, THSD4, THSD7A, TIGAR, TM4SF1, TM4SF20, TMC5, TMC7, TMEM123, TMEM135, TMEM181, TMEM65, TMEM97, TNFRSF10A, TNPO1, TNRC6B, TNS3, TOGARAM1, TOMM20, TOMM70, TP53, TPM1, TRIM24, TRIP4, TRRAP,
TSG101, TTC27, TTF1, TUBD1, TUBGCP5, UBA2, UBAP2, UBE2D2, UBE2E1, UBE2I, UBE2K, UBE2Q2, UBXN4, UEVLD, UGDH, UPF2, URB1, USP3, USP53, USP9X, UVRAG, VKORC1L1, VPS53, WAC, WDPCP,
WDR26, WDR43, XRCC5, YAP1, YME1L1, YWHAE, YWHAQ, YWHAZ, YY1AP1, ZBTB1, ZBTB20, ZBTB38, ZC3H14, ZCCHC7, ZEB1, ZFP64, ZKSCAN1, ZMIZ1, ZMYM2, ZMYM4, ZMYM5, ZNF3, ZNF609, ZNF644, ZZZ3
